Glipizide
Homo sapiens, Enrichr library LINCS L1000 Chem Pert Consensus Sigs

Set type: genes differentially expressed after treatment with a drug or compound
Resource: https://maayanlab.cloud/sigcom-lincs/#/Download

Up-regulated or higher (248):
SELL CLTB PSMD10 TXNDC9 MDK PPBP TPRKB PSMG1 CD300A CPVL GLIPR1 INHBB SLC38A1 TF PEX11A GGH CCR2 TBC1D9 LMO2 PBK FCER1A NLRP2 TFAP2C PFDN4 CP
PRKD3 FKBP4 CNN3 LBP SRM SPP1 HIGD1A APEX1 DNAJA3 SALL2 RXYLT1 CCT2 SELENBP1 TTC27 PSMA3 COL3A1 CHAC1 RTN2 PF4 SPDL1 ARNT2 KRT81 BUB1 ARG2 PLAAT4
WTAP CD59 TIMM8B PSMB6 ADSL PSRC1 TMEM14B KAZN RHOH POLE2 MMADHC IGFBP1 RPP40 TFF1 NQO2 HSD17B2 COL10A1 TDO2 SCGB2A2 ALB GCH1 ITGAE YTHDF1 TIMM17A GTF2H5
ENPP1 ADIPOQ MCUB LSM1 SNRPE CKS1B GSTO1 CRK NUP107 DSE GEMIN2 NELL2 ATP6V1D F2RL1 CRYZ ANXA1 MRS2 TUBB2B ARHGDIB CADM1 TMEM126B MRTO4 SDC2 MCTS1 MDFIC
MFAP2 RBM3 AUTS2 CHMP6 PLIN1 LSM5 DLGAP5 GALNT6 SLC25A13 ADGRG2 SRPX2 DHDDS NDUFB6 KLK8 SNRK NDN ALDH2 PPIF ALOX5 MMP2 GYG2 MRPL39 FABP5 DMAC2L HOXB7
PAK1IP1 PRKAR2B NFE2 DLK1 TFR2 CX3CR1 HOXC6 AZGP1 TNFSF10 CDKN3 JPT2 LST1 PARPBP CITED2 RRS1 TIMM9 TNFAIP6 PSMB5 SLC25A46 LSM6 NSG1 LCMT2 NOP16 NDUFA9 EAPP
TFAP2A NMI NDUFB5 PXDN HOXB2 LRRC15 ERH BPHL CILP BIRC5 HAT1 FRZB DAXX ACAT2 RAN IFRD2 G0S2 COPS4 FOS AK4 PSMC6 PSMA2 FASTKD3 SCGB1D2 GAS1
PPP2R1B PLCXD1 CALML5 DEPDC1 PPP1R1A MAGOH RBP1 PITX1 APOB RARRES2 MRPL20 SPC25 RPA3 CLDN10 TMX1 COXFA4 RAB5IF SUMO3 MRPL15 HMMR E2F2 MAD2L1 ANXA3 TFF2 CD36
FOXF2 ABCD3 EIF2S1 RBP4 AHSG PTGER3 MRPS28 CCT8 PSMA7 TIMM10 SNRPB CCNA2 PLAC8 EXT1 ABLIM1 SMC1A PSMA6 NMU HK2 GBP1 OLFML3 PSAT1 FBL MSN SRC
TMSB15A SLC25A6 HOXB6 ECT2 SCGB2A1 CAPZA2 CNN2 PSMB1 TCP1 KIF18A CD40 EEF1E1 NPTX2 MED28 STOML2 NHP2 SERPINB9 ELOVL2 C1QBP MMP11 CFH BEX4 SNRPG

Down-regulated or lower (245):
CLU, DMPK, TSC22D3, SMTN, ABL1, MYB, VAMP1, DDIT4, NDRG1, SERPINB2, GPER1, CCL21, TPM2, LAMC2, IER5, LGALS3, PXN, RSRP1, WFDC1, ADAMTS1, GOLIM4, ATXN1, ADIRF, NPIPA1, CXCL8,
P4HTM, KLHL21, SLC75A1, MMP7, IGFBP5, PLPP3, GADD45A, TPSB2, TXNIP, KRT14, CCND1, PIK3R1, MXI1, KANK2, TMEM94, HGF, IFI6, ADAMDEC1, CASP2, MT1X, SCPEP1, FNDC3A, NPIPB3, RNF128, MYLK,
CXCL2, SETBP1, NRCAM, SERINC5, TCFL5, IRS2, APOD, MAOB, PLN, DSP, SFN, ITGB4, TIMP1, CKB, RAB25, GGA1, HS3ST2, GRN, PLPP1, KRT17, SNAP25, TACC1, AHNAK, CCN3, TPSAB1,
MAP3K6, TRIO, VAMP2, C5AR1, UPF3A, AKAP12, RARRES1, KLF5, FBXL12, HIRA, MAOA, RPL10, CAPG, ATP8A1, ALOX5AP, ATP2A2, JAG1, CRYBG1, ABCF1, KCTD12, YBX3, PARP8, AZU1, CREB3L2, EGR1,
CDKN1A, ARHGEF10, SH3YL1, LMO4, TBX3, TSPAN7, KRT5, DES, ALDH1A3, RABEP2, TIPARP, SAT1, NUSAP1, STK26, COQ8A, PDK4, SPRED2, FN1, NCAN, VEGFA, SLCO2B1, JCHAIN, RASSF4, TCIM, ENO2,
KLF9, GRIA2, PNISR, LAMA3, PDE4D, MYO7A, DMXL2, KLC1, WIPI1, CDC42EP3, PTCH1, SPG7, PERP, FKBP11, CD37, SLC16A6, TIAM1, LAMB2, IDH1, RALGDS, PGGHG, RBPJ, ACADVL, SIRAL2, SGK1,
TIMM22, SORBS2, GLUL, PER1, MID1, FERMT1, NT5E, ARGLU1, PLXNB1, MGP, ACLY, BASP1, MAN1C1, RELB, KRT6B, ADGRL3, CXCL3, CCNL2, NUP85, SYT1, POLG2, CDK5RAP3, NDRG2, RXRA, IRS1,
CPA3, LTBP3, MYH11, PMP22, DACH1, BRD2, PBXIP1, ID1, DCAF6, S100A11, ZBED2, TNFAIP3, ABCC5, CYP1B1, SRRM2, PAK1, CD9, HMOX1, F8, PSMD4, PTK2B, PLCB1, CTSH, CSGALNACT1, MED13L,
SPRR1B, SERPINE2, FXYD6, CPM, SLC24A3, SATB2, FUCA1, ARHGEF18, PILRB, NOTCH2NLA, APOLD1, MXRA7, TENT5A, TRIM29, MCOLN1, OGA, MICAL1, OLFM4, ZSWIM8, ACTG2, RBM34, BMP2, LEPR, SIRT3, CCL18,
HERPUD1, MSMB, CHGB, FHL1, KRT6A, POU2AF1, RGS16, PAM, ADCY9, BTG1, SLC7A1, CXCL5, NBPF10, TYK2, PLXND1, CXCL13, CTSB, ANKRD10, IGFBP6, CAMK2N1
